Modules of co-essential genes from genome-wide CRISPR screens of cancer cell lines (Wainberg and others, 2021)
Organism: Homo sapiens

Module 1680: APOL2, DUSP2, GRAMD2, MOB1A, ONECUT3, SEMA4F, SMPD2, WIPI1
Module 1681: LPGAT1, RGS18, RPS6KC1, SLC30A1, SMYD2, TARBP1, TMCO1, TOR3A, TXNIP
Module 1682 (enriched for synaptic membrane): ARHGEF7, C3orf79, CD151, ITGA3, ITGB1, JAG1, SNAI2, TP63
Module 1683 (enriched for protein N-linked glycosylation via asparagine): BUB3, C1orf109, CDK7, CIRH1A, DAD1, DHX33, DPAGT1, FARSB, IMP3, KRR1, MYBBP1A, OSGEP, PAK1IP1, PELP1, POLR3H, POP5, RPN1, RPP21, SPATA5L1, TAF1C, TIMM10, TRMT112, WDR18
Module 1684: C12orf40, EIF4E1B, HIST1H4H, SNCB, TOR1A, TSPAN17
Module 1685 (enriched for pancreas development): ACTL6A, CCDC167, EHBP1, GATA2, GNAO1, HAND2, HDAC2, INSM2, ISL1, MEIS2, PBX2, PHOX2B, TFAP2B
Module 1686: CUZD1, PNPLA7, PPFIBP2, SNX13, TAS2R60, ZNF614, ZNF783
Module 1687 (enriched for transcription factor TFIID complex): EMP3, PCSK2, RNF223, SNX25, TAF3, TAF6
Module 1688: ADAM29, C6orf99, EEF2K, FAM134A, RFXANK, SNX3, STK11IP, UHMK1
Module 1689: CLDN19, PARPBP, SNX31, VMO1, ZFP37
Module 1690: ABCD4, ABHD12B, ACOT6, ALDH6A1, ARG2, C14orf1, C14orf182, C14orf183, C14orf37, CCDC176, CHURC1, CIPC, DCAF5, DNAL1, ESR2, FBXO34, GALNT16, GMFB, GNG2, HEATR4, KCNH5, KIAA0586, MAP3K9, MAPK1IP1L, NIN, NOXRED1, NPAS3, PCNX, PELI2, PLEK2, PLEKHD1, PLEKHH1, PROX2, PTGDR, PTGER2, PYGL, RDH12, RGS6, RHOJ, SGPP1, SLC10A1, SOCS4, SPTB, SYNDIG1L, SYNE2, TBPL2, TMEM229B, TMEM63C, VCPKMT, VIPAS39, VRTN, ZBTB25, ZFYVE1, ZFYVE26, ZNF410
Module 1691: ECI1, FGFRL1, LRRC41, PTPRCAP, RNF151, SOD3, TMEM204, ZNF213
Module 1692 (enriched for negative regulation of translation): FAM60A, IGF2BP1, LIN28B, MBTD1, SOX11, TGIF2, TRIM71
Module 1693 (enriched for negative regulation of extrinsic apoptotic signaling pathway via death domain receptors): CASP8, CFLAR, CLK3, FAM208B, MAP3K7, NCOA5, RELA, RNF31, SMAD3, TNFRSF10A, TNFRSF10B, ZNF638
Module 1694 (enriched for endoplasmic reticulum unfolded protein response): ADPGK, CCND3, DERL1, NFE2L2, SLC33A1, SLC35B4, SOX2, SUCO, TAPT1, TXN
Module 1695 (enriched for miRNA binding): AZU1, GRIN3B, LRP2BP, SOX2, SOX21, ZNF140
Module 1696 (enriched for proximal promoter sequence-specific DNA binding): FBXO22, NFE2L2, SCN3A, SP1, SP3, TGIF1
Module 1697 (enriched for phospholipid biosynthetic process): ACD, LPCAT3, RPL8, SP140L, SUV420H2, TMEM8A
Module 1698 (enriched for proximal/distal pattern formation): ACOXL, C2orf49, CYTIP, DAPL1, DLX2, DYTN, GPR45, HOXD10, HOXD11, HOXD12, ITGB6, LY75, LYG1, MGAT4A, SCN2A, SLC38A11, SP9, SULT1C2, TANK, TNFAIP6, UPP2
Module 1699 (enriched for metallocarboxypeptidase activity): AGBL3, ARHGEF5, ATP6V0A4, BRAF, CCDC136, CNTNAP2, CPA1, CTAGE4, EPHB6, FLNC, KDM7A, OR9A2, OR9A4, PODXL, PRRT4, PRSS37, RAB19, RNF148, SLC37A3, SPAM1, STRA8, TAS2R3, TAS2R41, TRPV5, TSGA13, WEE2, ZNF783
Module 1700 (enriched for intrinsic apoptotic signaling pathway by p53 class mediator): BIRC8, HIST1H4G, PDK2, SPARC, TXNDC15, ZSCAN16
Module 1701 (enriched for Flemming body): HADHB, KIF23, PRC1, RACGAP1, SPATA45
Module 1702 (enriched for proteasome core complex): ABCE1, CCT3, CHEK1, COPB2, EIF2S1, EIF4A3, ETF1, FAM25G, HNRNPK, ISY1, NBEAL1, NEDD1, NEDD8, NHP2L1, NUTF2, PHF5A, POLR2A, POLR2E, POLR3A, PSMA1, PSMA2, PSMA3, PSMA4, PSMA5, PSMA6, PSMB3, PSMD14, PSMD7, RAN, RPL17, RPL18, RPL37, SARS, SF3A1, SMU1, SNRNP200, SNRPB, SNRPD1, SNRPF, SNRPG, SRP54, VCP, XAB2, ZNF830
Module 1703 (enriched for phosphatidylcholine binding): DCTN4, PCDHB10, PITPNM1, SPINK9, SREK1IP1
Module 1704 (enriched for positive regulation of cardiac muscle cell proliferation): ATP6V0A2, HMGCL, KCNK5, LCK, LZIC, MSI2, NCSTN, NOTCH1, PIK3CD, PSEN1, PSENEN, RBPJ, SUCLA2, SUCLG1, TOX
Module 1705 (enriched for cellular response to lipopolysaccharide): AGPAT9, AXL, CXCL8, NAPG, RAB4B, SLC44A3, SPPL3
Module 1706 (enriched for ATPase activator activity): ATP4B, C19orf18, RTP5, SETDB2, SPRR1B, ZNF300
Module 1707 (enriched for cell death): EVI2B, LEMD1, SLC9A9, SNCAIP, SRMS
Module 1708 (enriched for protein kinase activator activity): BIRC5, GTF3C5, RPA3, RPLP1, SRP14, SRP9
Module 1709 (enriched for mRNA 3'-end processing): ALYREF, ANAPC11, FTSJ3, GPS1, INTS2, NOL11, NPLOC4, NUP85, PSMC5, PSMD12, RPL38, SAP30BP, SRP68, SRSF1, SRSF2, TBCD, TSEN54, USP36, VMP1
Module 1710 (enriched for histone-lysine N-methyltransferase activity): ASH1L, BCL9L, BRPF1, DOT1L, EED, EZH2, ING5, JADE2, KAT6A, KAT6B, KMT2A, LDB1, MEAF6, MEN1, MLLT1, MLLT10, PSIP1, PYGO2, SIAH1, ZFP64, ZMIZ1
Module 1711: FIGN, GHRL, ORC2, OXER1, PRG4, RUNDC3B, SSFA2, TEX35
Module 1712: CAPN7, GMPPA, KLHDC10, LGALS2, NRAP, SAMD3, SSMEM1, STEAP4, TTLL12
Module 1713 (enriched for cellular response to copper ion): CDK2AP2, MT2A, NIT1, OR5A2, ST13
Module 1714 (enriched for metallocarboxypeptidase activity): AGBL3, ARF5, ARHGEF5, ASZ1, ATP6V0A4, CCDC136, CNTNAP2, CPA1, CPA4, CPA5, CPED1, CTAGE4, FLNC, GRM8, IFRD1, KLF14, METTL2B, OR9A4, PAX4, PODXL, PRRT4, PRSS37, RNF148, TAS2R3, THAP5, TSGA13, WEE2, ZNF775, ZNF783
Module 1715: MTL5, PLBD2, RAB11B, STAB2, UGT1A5
Module 1716: EPSTI1, HDAC11, KCTD20, NT5C1A, OPRL1, STAT4, ZNF233
Module 1717 (enriched for structural constituent of eye lens): ABCB6, ADAM23, ASIC4, C2orf57, CPO, CRYGA, CRYGB, CTDSP1, CXCR2, ERBB4, FAM134A, GPBAR1, IHH, LANCL1, MARCH4, MOGAT1, MREG, PECR, PNKD, SLC11A1, STK16, TMBIM1, VIL1, ZDBF2
Module 1718: CUZD1, DPYSL4, HIST1H3E, IKZF5, PAOX, PPAPDC1A, RGS10, STK32C, TEX36
Module 1719: FAM53A, MED27, NDUFAF2, SCGB3A2, STK33
